Organism: Homo sapiens
Source: Harmonizome dataset CM4AI KOLF21J CRISPRi Gene Perturbation Atlas
Set type: gene perturbation
Association: gene-gene perturbation associations by differential expression of gene A following perturbation of gene B
Measurement: gene expression by RNA-seq

Increased expression (255):
GARIN1A, F13B, CTSS, HORMAD1, FCRLB, MUC19, PCDHA11, ETV7, DCST1, ATP1A4, GOLGA6L4, DRD3, HCRTR2, MUC22, SLC52A1, CRX, DUSP29, SEL1L2, SIDT1, F5, NLRP9, THTPA, GCSAM, NXPH3, TNFRSF6B,
WFDC10A, TAS2R19, ABCA9, LKAAEAR1, PTGS2, ATOH8, MTMR11, TAS2R42, EXOC3L1, C8orf74, MMP10, RLN3, XKR3, CD68, ABCA8, C6, VCX3A, OVCH1, ALLC, IL17B, OR6B3, HNF1B, CD22, IL16, SAMD15,
RNASE6, GCSAML, PRR29, LOC105378220, MS4A5, OPN5, UBE2NL, PRSS36, PROKR1, RAX, HGF, C8orf48, ADTRP, FABP9, NRN1, FPR2, LBHD1, GFRA3, MGAM2, MUC6, FAM180B, NKAPL, OR11H4, SLC26A4, MYO7B,
PTX4, CD1D, INHBB, CCL5, MTNR1B, FAM178B, ZIC4, PTGFR, PTGER1, MYH15, TMEM217, RGPD3, SEMA3G, AMHR2, UNC45B, TCAF2, KCNJ9, GDNF, PRB4, OPRL1, ASPA, GPR26, GPR20, OR52E8, SMIM5,
SPINK9, IFITM5, KCNN4, ISL2, FBXO47, PLVAP, ZNF843, SIRPD, SAMD5, LMOD2, XK, MUCL1, H2BW1, CLEC4D, MAB21L1, TRIM55, GABRR1, MEIOSIN, EMP1, TTC9B, UTS2B, HLA-DQA1, CRYBA1, FAM240A, SLC17A1,
SNAP91, FAM240C, PRR20G, LOC114841035, CFB, CFI, SFTA2, CCDC70, SPMIP3, TF, CALHM4, H3-7, ERVV-2, SPAAR, KCNA5, TM4SF19, WNT10B, EGR3, PKDREJ, MYPN, EPX, ABCA10, SUN3, STMND1, LPAR5,
C9orf50, TRIM29, AGR2, VN1R2, ADGRG7, POTEJ, BDKRB2, OR1C1, BCL7B, ABCD2, TAF9B, URGCP, CNIH3, CXCL13, PRSS51, ONECUT3, PLA2G4D, CPHXL2, TTLL10, LORICRIN, CFAP100, TESPA1, CXCR5, CYP1A2, IL21R,
CCDC9B, PHF24, BRDT, PLA2G4E, HTR2A, OR9Q1, APOB, NACA2, FNDC9, KCNK4, OTOS, SLC7A9, PLEKHH1, ANKRD16, AACS, A1CF, SLC26A7, MSANTD7, LPCAT2, ZGLP1, LAT2, CDKN3, HIBADH, CASC3, MBIP,
TRIML2, OSBPL8, RNF130, AKTIP, MTAP, PKP1, IPPK, RIN1, GATB, WNK1, SLC12A8, ADAM21, BRINP2, ODC1, C5orf34, ACMSD, SYNDIG1, ATP2C1, YDJC, SZRD1, GOPC, DNAJC13, UPF3A, KHNYN, PCSK1N,
SEPHS2, SART1, TMEM33, PPWD1, FARSA, ZNF7, C1R, SYNM, TOR4A, PROB1, AGBL4, LRRTM2, FCGBP, CMPK2, UPK2, ACAD10, BTN2A2, USE1, ZBTB35, TARS2, ZC3HAV1L, DNAJB4, ZNF697, METTL1, ATG12,
ADISSP, TCF7, FBXL14, SLAIN1, AKAP17A

Decreased expression (121):
CLDN18 GRAMD1C STKLD1 OLFML1 MT2A LRRIQ1 DPP7 GABPB2 C2orf72 CCDC7 ADH6 CASR IL10RB SCRG1 NDST1 PRRG4 MYEOV NPIPA5 SAPCD1 UNC93A ELF4 TMOD4 DNAI7 WBP2NL CCDC38
KCNE2 IDO2 TMEM233 CLDN23 CCNB3 NFAM1 BRINP3 GCKR GUCY2D FLACC1 PSORS1C1 DYDC1 MOG LCNL1 EBF4 RAD21L1 ZMYND10 HPX RAD9B TMEM91 VTA1 ZNF468 GPER1 RDH5 SLC35D1
PCBP3 SLC38A2 GPKOW DYNLT5 CFAP221 TPP1 RUFY1 FAM163A KMO ETFA ZNF322 NUP160 TMEM128 ZNF471 SHROOM1 BBS10 ACTL6B USP42 XPO5 MCM6 EBNA1BP2 CNOT9 TNIK CIART GCNT1
EVI2B TSN BCO2 MAGI1 RNF112 ELFN1 CTSK BUD31 DNAJC10 MXD4 LHFPL2 MORF4L2 SNX29 SERBP1 TSPAN2 SDCBP2 TTLL4 GPR3 ZNF878 RAB33A AMT ZNF343 PHETA1 TP53TG5 BCAN
SEMA6B ZSCAN9 NR2C1 CAMKMT TC2N STRADB MORN4 SCG3 CDC5L PITPNM1 RADIL TTC38 RNPS1 YWHAZ UBE3B TUBB2B RIC3 MAN2A1 ECPAS TUBGCP4 RAB37

Gene set: CLN3
ceroid-lipofuscinosis, neuronal 3. This gene encodes a protein that is involved in lysosomal function. Mutations in this, as well as other neuronal ceroid-lipofuscinosis (CLN) genes, cause neurodegenerative diseases commonly known as Batten disease or collectively known as neuronal ceroid lipofuscinoses (NCLs). Many alternatively spliced transcript variants have been found for this gene. [provided by RefSeq, Jul 2008] (NCBI Entrez Gene Database, 1201)
